Organism: Mus musculus
Source: Enrichr library RNAseq Automatic GEO Signatures Mouse
Set type: genes differentially expressed between conditions of a GEO RNA-seq study

Up-regulated or higher (250):
Rbm10, Pnn, Sp9, Pprc1, Tceal8, Mrpl46, Zcchc17, Eif4a2, H3f3c, Ppp1r11, Cdk4, Bms1, Thyn1, Tefm, Hnrnpf, Msx1, Gm12397, Psmg3, Jun, BC005624, Zfp61, Lrpap1, Orc4, Gm3486, Mrpl18,
Mrpl20, Ccn2, P4ha2, Hoxa1, Cops5, Cfl2, Pwp1, Cacng4, Hs3st3b1, Haus8, Pde6h, Eef1akmt1, Bet1l, Zfp36l2, Wdr77, Znhit1, Eif1a, Vrtn, Drg2, Ccdc102a, Ddx56, Nop2, Hoxb2, Ifrd1, Lap3,
Polr2k, U2af2, Arhgap45, Nol12, Tcaim, Dusp9, Cartpt, Mettl28, Hnrnpm, Zcchc10, Mbd3, Fes, Ccn1, Nrp2, Brd2, Srp14, Bmerb1, Sag, Tfap2a, Srsf4, Wdr53, Dhx38, Aimp2, Homer2, Cfc1,
Foxn4, Tyw2, U2af1, Klf6, Hoxa3, Gorab, Rpp25l, Yars2, Cdyl, Nop56, Apex2, Fos, Sec61g, Patz1, Gm7993, Smn1, Cdx2, Nrde2, D8Ertd738e, Atp5me, Nifk, Gm21992, Nlrc3, Rtf2, Cdkn1a,
BC051019, Kctd1, Qtrt2, E2f7, Leng9, Dnajb14, H2-T7, Gm9260, Ddx51, Dph7, Lrrc14, Dlx6, Exosc2, Cactin, Smim7, Rab13, Carnmt1, Nhp2, B3gnt7, Atp5mf, Hoxb8, Trip10, Zfp472, Aacs, Srsf7,
Srsf10, Lrch1, Snf8, Phf5a, Zfp367, Prpf38a, Epor, Bola2, Apex1, Gap43, Topors, Gm11627, Klhdc4, Prmt1, Srsf2, Higd1a, Abracl, Ntaq1, Mcm10, RP23-325D10.3, Ccdc88c, Mas1, Tfap2c, Zcchc7, Tbrg4,
Pa2g4, Rgs16, Znhit3, Rhob, Mettl1, Polr2e, Neurog3, Srsf11, Timm10, Apol8, Nip7, Recql4, Gm19426, Zfp977, Orc1, Brpf3, Dis3l, Hspa14, Ppie, Chchd1, Srsf3, Fam184b, Tfip11, Alpk2, Neurog1,
Lsr, Cdca5, Gm14434, Matr3, Nup42, Naa16, Ddx41, Cdc42ep5, Fbxo30, Tob1, Rbmx2, Uqcc3, Grsf1, Id1, Unc13d, Ccdc59, Fam110d, Mrpl51, Evx1, Hnrnpd, Rbm4, Fnbp4, Abt1, Plekha2, Lfng,
Egr1, Med29, Odc1, Cep152, Samd1, Trmt44, Zfp953, Ptgis, Rnf17, Sp5, Aagab, Nudt4, Eif2s1, Pcyt2, Id2, Rexo4, Hmga2, Uhrf2, Cnn2, Hunk, Mybl2, Ripk1, Elp6, Gm7493, Anapc15,
Klf4, Kti12, Macroh2a2, Msx2, Dlx5, Meis2, Hnrnpc, Nherf1, Wdr18, Qtgal, Hinfp, Efnb1, Id3, Sphk2, Phlda3, Prmt6, Gpx4, Gdnf, Sp8, Tmem54, Timm13, Hnrnpdl, Siglec1, Yy2, C1ql2

Down-regulated or lower (250):
G0s2, Tmx4, Hhip, Amdhd1, Tmem268, Mturn, Fbn1, Atf5, Cdhr1, Trhde, Ppp1r3c, Dhrs7, Mmp28, H1f0, Shmt2, Ghitm, Rhbdd1, Ralgapa2, Vsig1, Mr1, Optn, Tek, Arhgap36, Yars1, Cspg4,
Psap, Rcan2, Extl1, Stk40, Cep170b, Ifitm5, Emp2, Sphkap, Cds2, Ptprd, Spag16, Maged2, Cyp4f40, Calcr, Map3k15, Asns, Pogk, Moxd1, Galnt6, Lhx1, Tnrc6b, P2rx3, Ahnak2, Nhsl1, Cer1,
Lefty1, Arhgef2, Mmp25, Stmn1, Slc1a5, Cyb5r2, Pear1, RP23-328F3.4, Steap2, Aass, Mfge8, Pxdc1, Ndrg3, Tcf24, Ptprj, Ralgapb, Adm2, Slc1a3, Etnk1, Abcb1a, Pnpla2, Padi2, Zfc3h1, Efhd1, Slco1a7,
Nipal1, Samd8, Btbd7, Dmxl2, Zswim4, Nid1, Stom, Slc7a7, Nr2c2, Lgr4, Lrrn1, Hcn4, Dnajc28, Nccrp1, Slc39a8, Plekhg1, Cgnl1, Igsf8, Cd59a, Atp10d, Fbln5, Abtb1, Bace1, Rassf4, Pycr1,
Bltp1, Gm12258, Lgals3bp, Smt3h2-ps4, Acsl1, Gpha2, Cnga3, Eomes, Ceacam2, Ncam1, Ptpre, Ago2, Mylk, Fat4, Lefty2, Plcxd3, Stc2, Kif5a, Atp1a2, Slc31a1, Inpp5j, Txnip, Tspan17, Enpp1, Prkcb,
Mib2, Alox5, Alox12b, Reep6, Larp1, Jdp2, Phf10, Ret, Rpl15-ps6, Atp13a2, S1pr3, RP23-56A14.8, Slc25a42, Mtor, Col5a2, Rsrp1, Vat1, Cntnap3, F5, Sars1, Fn1, Lmbrd2, Fgf5, Aldh1l2, Atp8a2,
Lamb1, Plag1, Chchd10, Cers4, Slpi, Trim66, Arhgap20, Gjb2, Ier3, Gsc, Kremen1, Slit3, Spock1, Gpm6b, Ets1, Dock4, Fgf10, Mup6, Pitpnm3, Heca, Fndc1, C1galt1, mt-Atp8, Slc36a2, Znfx1,
Gm9794, Col25a1, Ccdc187, Slc6a9, Cttnbp2, B3galt1, Tnfaip2, Slco5a1, Cyp2u1, Ccpg1, Pag1, Cda, Slc7a1, Mmp11, Mxd4, Amigo1, Bcar3, Nipal3, Zc3hav1, Bmf, Etv1, Cyp4v3, Lrp1, Igf1r, Pitx2,
Irgq, Thbs2, Zer1, Serpinf1, Ulk2, Rbm24, Htra3, Azin2, Rnasel, Smg1, Ccny, Cyp2j9, Tmem121b, Zfp704, Hycc1, Zkscan2, Plec, Kctd12, Sbf2, Itga7, Slc27a2, Aldh1a1, Adgrg6, Ptms, Kcnj3,
Rabgap1l, Tspan2, Nupr1, BC030336, Oasl2, Tfcp2l1, Xpr1, Col8a2, Aoc1, Serinc3, Hipk1, Plod1, Lnpep, Fgf8, Ptgs1, Fer1l4, Tgfa, Pgc, Calca, Gm8181, Lmcd1, Satb1, Rftn2, Htr7, Atp7a

Gene set: Modes Smad2 Nodal Chip GSE77454 2
Study: GSE77454
